CPC012 VCAP 6H-vu0410183-2-10.0
Homo sapiens, Enrichr library LINCS L1000 Chem Pert

Set type: genes differentially expressed after treatment with a drug or compound
Resource: https://clue.io/

Up-regulated or higher (29):
HLA-DMA, EDDM3B, FAIM, GRN, BBX, ASGR2, TLCD3A, RAB27A, DCAF11, APOD, NKAPD1, ERAL1, CDKN2A, DHRS2, C11orf71, GHR, CDC25B, EPS8L2, APOC4, SLC2A6, SPAG7, ASH1L, KLHL21, KYAT3, LINC01565,
CBLL1, FLJ42627, ABCC6, DFFB

Down-regulated or lower (17):
NR0B1, PAPPA2, PDE4DIP, CPOX, DLEC1, SEC63, IL17RC, GNL3L, CACNB2, ASCL1, SMNDC1, ARHGAP28, RASGRF1, CTRB2, CD86, TM4SF1, L1CAM
